# CPC013 MCF7 6H-BRD-A66395008-10.0

Organism: Homo sapiens
Source: Enrichr library LINCS L1000 Chem Pert
Set type: genes differentially expressed after treatment with a drug or compound
Resource: https://clue.io/

Up-regulated or higher (27):
- AGRN (agrin)
- AKIRIN2-AS1
- AKR1A1 (aldo-keto reductase family 1 member A1)
- ALDOB (aldolase, fructose-bisphosphate B)
- ANKRD12 (ankyrin repeat domain 12)
- BNC2 (basonuclin zinc finger protein 2)
- CACNA1I (calcium voltage-gated channel subunit alpha1 I)
- CD81 (CD81 molecule)
- CLN3 (CLN3 lysosomal/endosomal transmembrane protein, battenin)
- DNAH3 (dynein axonemal heavy chain 3)
- EDEM3 (ER degradation enhancing alpha-mannosidase like protein 3)
- EP300 (EP300 lysine acetyltransferase)
- IL12A (interleukin 12A)
- ITIH4 (inter-alpha-trypsin inhibitor heavy chain 4)
- KCND3 (potassium voltage-gated channel subfamily D member 3)
- LOC100170939
- MBNL2 (muscleblind like splicing regulator 2)
- METTL4 (methyltransferase 4, N6-adenosine)
- NOC2L (NOC2 like nucleolar associated transcriptional repressor)
- NPR2 (natriuretic peptide receptor 2)
- POU5F1P4 (POU class 5 homeobox 1 pseudogene 4)
- PTK2B (protein tyrosine kinase 2 beta)
- RPAP1 (RNA polymerase II associated protein 1)
- SYNGR3 (synaptogyrin 3)
- TMEM258 (transmembrane protein 258)
- USP14 (ubiquitin specific peptidase 14)
- XPNPEP2 (X-prolyl aminopeptidase 2)

Down-regulated or lower (7):
CDC14A, BTBD3, IRF5, CCDC81, TACC2, CLINT1, NALF2
